GSE158834 1 V 9 PALMITIC ACID HUMAN
Homo sapiens, Enrichr library RummaGEO DrugPerturbations 2025

Study: GSE158834
Set type: genes differentially expressed after treatment with a drug or compound
Resource: https://rummageo.com/

Up-regulated or higher (1107):
HBEGF, PDCD4, RAP1GAP2, XPOT, RBP7, ARHGAP10, ODAD4, RAB1A, AKAP8L, CEP112, ETF1, MMP10, UGGT2, UBE2Q1, PPIL4, CCDC50, RAB32, KRT10, GCLM, MAGT1, RGPD1, ZNF821, UIMC1, NGRN, PLP2,
MED8, ORMDL1, ZCCHC12, OXR1, SLC7A6, TBPL1, HMOX1, IFRD1, SRP68, SSR2, ALPK3, PLCXD2, SAMD4A, CLPX, LMO4, UHRF2, WHR1, ABCB1, DDIT3, MOGAT2, FNDC3B, TNFRSF12A, ARHGEF5, PPIB, HAX1,
CDH12, PPP4R1, LYSMD3, EPCAM, TRPC1, N4BP2, ATF3, OTUD7B, CCN2, RBM20, SYVN1, SEC13, SLC39A7, FAM209A, RAP1GDS1, MEF2A, PCDHB16, SF3B2, TSTD2, CREB5, ETV3, VRK2, DNAH17, ZNF429, YBX3,
ZNF878, HEXB, RFX3, ARC, SLC25A25, ZFAND5, ZNF222, ETV1, TBC1D15, NSMCE2, ARHGAP39, AFF4, ZBTB8A, SEC11C, ZNF43, CBX4, BICD1, NR4A1, ARFGAP3, AFTPH, ATP8B2, ZC3H15, METTL6, CLIP4, PHF2,
RELB, PARD3, FTSJ1, RYBP, SNX9, UPP1, IFNGR1, SHLD3, BEST1, CCDC150, KATNA1, OPTN, BLTP3B, GOLGA4, ZNF622, EIF1, RAD18, SPRY4, NT5C2, SIRT1, RAB9A, NHS, SGCZ, PEA15, ZSCAN29,
GABARAPL1, CIRSR, JUN, DRAM2, DERL3, SLC3A2, PALLD, MARS1, JMJD1C, EIF5, RABGEF1, TRIM5, CNTRL, TMEM243, ZNF518B, MARCHF7, YME1L1, TP53BP2, ZNF184, PLEKHA7, ITCH, GZF1, TRMT11, ZNF746, PRC1,
PIP5K1A, TMEM39A, REPS1, EBNA1BP2, SPRED2, ELOVL5, NDC80, UTP6, LRIF1, POC5, LMAN1, MMAB, JAZF1, LIN54, RNF122, DCUN1D2, EPHA2, SEC23B, GABRR2, DNAJC3, CPEB3, RAB5A, GHITM, EIF3A, ZNF146,
WAC, SPMIP4, MAP3K10, CEBPG, SERINC1, CEP89, BRSK1, FAM53C, SIK3, GDF15, LMBRD1, CCNB1IP1, CD55, MOK, FAM184A, EZH2, TFRC, ZNF181, C11orf96, MYEF2, MRPS18B, TTC17, GPATCH2, EXOC6B, LONP1,
ETV5, BARHL2, EGR2, ELOF1, SOCS5, LZTFL1, VEZF1, CARD16, FYCO1, RNF13, HOXD8, GPANK1, ETS2, EIF2S2, SLC33A1, TFG, PRIMPOL, MXD1, CCDC59, EPC1, SGK3, CSRNP1, UFL1, BCL2, TXNL1,
DARS1, ZFP69B, KDM5B, BCL10, KLF9, BHLHE40, HJURP, PTPN9, CDPF1, CHSY1, ALG5, CHIC2, CENPH, PRSS16, DUSP14, AATF, TSLP, ZSWIM6, SACK1G, TMEM214, GNA13, CDK7, PJA2, ZNF674, ZNF91,
DYM, PPM1B, CHCHD3, ZNF227, SCAPER, UBE2D2, MYDGF, UAP1, IER2, SERTAD1, RTN4, OTUD1, ZFAND1, HOOK2, MED10, AKNA, ARSJ, UBE2D3, ADNP2, ZRANB1, PIK3C3, PDCD10, PPP2CB, ITPKC, GABBR2,
TM9SF2, BRIP1, WDR46, ZNF367, MIMS1, KPNA4, ARF4, RP9, TENT4A, SALL3, ITSN2, HBS1L, PARP8, WAPL, ASAP2, DHRS7, GOLPH3, YPEL5, SFMBT1, CEP85L, NKAP, CCNJ, MEX3C, NFXL1, GTF2B,
BTN2A1, PSMD12, STT3A, OSER1, ABHD17B, ZDBF2, RCN1, CMTM3, CAMLG, ELP2, OSTC, SENP6, EPM2AIP1, TANK, ZNF654, PIH1D1, FOSL2, RBM39, MTRR, DNAJC21, SLC35F2, ZBTB2, SOCS6, CAMTA1, MCFD2,
IFT57, COG5, SYP, KDM6A, UBALD2, SUPT20H, AKAP17A, AGTPBP1, FILIP1L, SCG3, ERP44, SLU7, DCUN1D5, ALKBH3, ICA1, TBC1D9, TAC1, GAB2, RB1CC1, AK1, CALR, HSD17B4, MAP3K21, DYRK4, CEP95,
PELO, COG3, AGFG1, PNPLA8, SUPT7L, CSGALNACT2, MAP7, GTPBP2, LTAP1, MYL12B, MORF4L2, ELF4, YPEL3, MTHFD2, LATS1, WIPI1, FAM13B, VSIG2, CSNK1A1, CKM, PJA1, RNASEH2B, TARS1, ZNF724, GORASP2,
EBAG9, KCNT2, MERTK, BCAS3, JMJD6, AHI1, CUL1, RABGGTB, SEC61B, GMPS, CTBP2, ZNF730, LRP12, LURAP1L, ARRDC3, RPS3A, SPRY2, TNF, SASH1, NANS, GFPT1, EIF2A, CPEB2, MAP3K14, CREBRF,
ATP6V0A1, LYN, TNFAIP3, HM13, SHCBP1, BEX2, AGAP9, FAM204A, PMEPA1, PPEF2, ETV4, ZNF430, HYLS1, NARS1, ERO1B, PAIP2, TBL2, EIF3J, RUNX1, COL12A1, ZNF675, ZIK1, NSRP1, DCAF12, KDM7A,
PRDM5, STX5, TSC22D2, MAFG, EDEM1, SLC35B1, NFKBIA, FOXJ3, TXNDC5, EIF1B, SINHCAF, SERP1, EBF3, USP3, BOD1, RCAN1, SEC31A, MBD1, DUSP8, GCC1, SEPHS2, SHC2, SEL1L, RASSF1, CNIH4,
KLF6, GDAP2, CDKN2AIP, ARMCX3, HOMER1, TTLL7, ZFP36, STX3, CASP3, CMSS1, SELENOS, PLEKHS1, RTCA, XPO6, TIMM23B, CCDC47, ATG13, PIBF1, TUBB6, BRPF3, YIPF3, GRB10, TGIF1, DPAGT1, SULF1,
YARS1, OSBPL10, GDPD1, LRRC59, BTG1, CASZ1, PTPDC1, E2F3, ZNF689, ZCCHC8, NSUN6, SLC1A4, CHD1, RGS7BP, OSBPL6, OSBP, PDE8A, CWC22, THBS1, TRIM39, FUT1, SLC19A1, VEGFA, ALG2, NUF2,
TAX1BP1, ZBTB21, ALDH1L2, MMADHC, CEP120, INTS13, GPAT3, CITED2, SENP2, ERN1, RHEB, TMED7-TICAM2, ZCCHC7, GPBP1, SCRN1, DNAH3, DERL1, RUNDC3B, CHMP4C, DYNC1LI1, ZC3H7A, CCNI, DIAPH3, TUSC1, PKP4,
DUSP12, PHF21B, PPP3CA, SNX4, MCTP2, CREB3L2, GARS1, SLC35G2, ARMCX5, SLC6A9, PPP1R15A, UNC50, LRRC49, NUCB2, UBAP1, PSMD14, SURF4, HSP90B1, FBXO5, FRA10AC1, TFPI2, IRS2, KCTD4, CSNK2A2, ACAD11,
SEC61A1, NEDD4L, TOM1L1, CAB39L, DNAJC2, GOLGA8K, DNPEP, SMOX, LARP1B, PER2, COPB2, TIPARP, RHOQ, CCDC163, CDKL2, GPRC5A, POLR1D, SGMS1, ZXDB, DCP1A, CUL3, SMAP1, SDC4, BTG3, YY1AP1,
ITPRIP, PGM3, CPEB4, MSI1, ZNF285, NFKB1, PHF21A, SND1, ASNS, UFM1, LAMC2, C10orf88, RPGR, LRRC1, MORC2, ZYX, PPP2CA, HTRA2, BRD1, RIPK2, PEX13, NCAPG, TBC1D12, ZNF100, DSC3,
ZFAND3, TRIB3, SCYL1, FMNL2, DBF4B, H2BC15, TGFBR2, BRINP3, OCLN, DENND4A, DDX50, LIG4, ZFP36L2, GMPPB, CWC25, RAB39B, KRT18, SMARCA2, CLIC1, PHF13, SLC7A1, PPP1R10, ERLEC1, CXCL8, P4HB,
PTPN21, FBXO42, BRD2, SBDS, PTRH2, SUPV3L1, NABP1, TXNDC11, RND3, GCFC2, TVP23B, PAIP1, MAP1LC3B, MAF1, KLF4, EDEM2, SUPT3H, HDLBP, SQSTM1, ATXN2L, MIS12, CEBPB, COLEC11, RNF141, ZBTB10,
PNO1, MLH1, TIMM17A, IQGAP3, EIF3M, STC2, REL, DHX36, PSAT1, SMIM29, ARL13B, ZNF461, FIP1L1, CCDC91, STAT5B, OGT, PSMC4, PIGA, CCNC, FAM169A, MMP1, KMT5B, SEC61G, PRNP, GCLC,
CDKN1B, ZNF671, DHRS2, PQBP1, DSCAM, L3MBTL3, UGDH, PLPP5, EXOSC6, COPA, MBTPS2, CDV3, IER3, GOLT1A, STAG2, NFIL3, BUD31, BACH2, IBTK, FNBP4, COBLL1, TAF4B, ERRFI1, MTFR1, PDIA6,
GEMIN8, INPP1, GTF3C3, GNL3, TPT1, CDC42EP1, CLINT1, MSTO1, KCNK1, COPG1, CDR2L, FICD, MTHFD1L, JMY, WTAP, TNFRSF9, FAM171B, CRELD2, TCF12, UBE2J1, ZNF48, CALCB, CLK4, NFE2L2, PDIA3,
FAM221A, MAMLD1, KIF5C, ZNF275, RILPL1, PXDC1, ZNF700, SDE2, TBC1D23, DUSP10, ESCO1, UTP4, ZNF639, GADD45B, MARK4, LRCH1, MAFF, PERP, SETD7, TMED9, ANAPC10, NELFA, CDC6, CIP2A, DERL2,
PYROXD1, ARHGAP23, CKAP4, BEX4, FYN, UFSP2, SLC41A2, DNAJB9, GOLGA2, CDYL, GADD45A, SLC38A1, RCOR3, COPB1, MEX3B, AMMECR1L, IDE, NFKBIZ, CHPF2, TAF1D, LRRC37B, GGNBP2, SLC25A38, HID1, MTPAP,
CHRNA4, IL1A, CHEK1, PCGF1, ZEB2, AHR, EIF4EBP1, EXOSC8, EGR1, UTP23, ZSWIM4, OSMR, ZNF85, TEX10, ZNF853, TNFRSF1A, DONSON, LYPLAL1, SCAF8, PNRC1, HSPA5, LARS1, PREB, ZWILCH, FGF13,
HEY1, RPP38, TAB2, SUCO, NFKB2, RWDD2A, IL17F, HDAC5, FZD6, RTL8A, DDOST, ZFX, C6orf141, ECPAS, GOLGA8B, ARID4B, AZIN2, CEP57, CASP8, CNST, AIRIM, SLC50A1, HSPA9, ARL14EPL, FANCF,
NHSL1, BBS7, ZFYVE9, QRSL1, BBS9, EXOSC1, NAMPT, ZEB1, MELK, HEY2, ZNF697, JADE1, RIOK1, LZTS1, NRG2, CEP55, DNAJB11, RIOK2, HNRNPLL, RSL1D1, KRTAP5-1, SELENOK, SMAD4, GMPPA, YTHDF2,
ZNF777, SCAF4, UBA5, HYOU1, ASB7, FAM174B, ZSCAN16, RIOK3, CFAP73, PDCD7, CDC25A, N4BP2L2, CNKSR3, KLF10, FAM219A, NBR1, TSPYL2, RNF44, SEC63, HAPSTR1, SERPINB8, APBB1, ZC3H8, IRF1, USP25,
RNF149, SARS1, RNF128, SRP19, LATS2, DYRK1A, SPCS2, IARS1, KDM3A, PRPF38B, EGR3, FOXI3, SIAH2, BHLHA15, TMEM62, RNF19B, CACNB4, DCLRE1A, SVIL, ATF6, MFSD2A, USP53, NR3C1, SSR4, TPX2,
NRBF2, KAT2B, SLC9D1, SMAD1, TYRP1, FKBP2, KCMF1, PHF1, CELSR3, HSPA13, FAM193B, TMF1, SESN2, TVP23C-CDRT4, SPAG1, ARHGEF2, RHEBL1, XBP1, PRKCD, WHAMM, SEC24A, BMAL1, SGCE, POLR3E, CXCR4,
PDE7A, APLF, PRR14, FNTA, TMEM198, CHMP1B, DDX39B, NOL7, USO1, MED26, ZRANB3, NFKBIL1, CCDC18, ALG13, THBS3, RGS16, COMMD7, SSR3, CTNNAL1, YIPF6, ZMYM5, HOOK1, THAP5, OSBPL2, IL6R,
CREB3L4, LRCH2, HERPUD1, INTS12, ZC3H11A, SRPRB, FBXO16, NCOA7, CALU, ZNF3, RARA, ZNF41, ZNF274, GFI1, WNT3, ARIH2, SLC25A32, ENKD1, SEC24D, STK24, HBP1, GMNN, WDR47, DUSP6, GTF2A2,
SLK, CERS2, PDE5A, LARP6, SLC30A6, E2F5, CNOT10, RASEF, MBNL2, SLC7A11, LONRF3, RNF145, YRDC, NRIP1, RNF113A, ZNF165, DAXX, EIF4A2, TIMM9, LMNA, TFE3, IGBP1, USP21, ADAMTS1, CRTC3,
ZKSCAN2, JPH3, FOSB, NIBAN1, MANF, TMBIM1, PAX5, DUSP16, RPN1, URGCP, PELI1, YIPF2, PMAIP1, WARS1, WDR45, DNAJC1, RHOB, CNTLN, CRTC2, FOXF2, CEP135, GRSF1, EFL1, ID4, ATP2A2,
PICALM, HSPA14, NAF1, SGMS2, CHPF, EIF2AK3, SSR1, ESRP1, PRG2, SPART, MSL2, RMC1, FOS, ZNF655, HSF2, VGF, ZNF93, SLC19A2, ZHX2, ARCN1, ZNF595, TAPT1, IRX5, IQCB1, SIMC1,
SLC39A6, PSMG1, SEC24B, TNNC1, CYTH1, SRPRA, CALCOCO2, PAX6, SLC38A2, CDK2AP2, DUSP5, BBC3, BAG3, HECA, SNX16, NFKBIB, OLIG2, ZUP1, RPP30, POLR3C, TMEM217, DNAJB5, CCT4, TES, OSTN,
PCGF6, IRF2BP2, PPA1, PDIA5, CDR2, UPRT, ZNF391, WRNIP1, PDIA4, GK, EXOSC9, SMN2, TLK2, MTDH, CDK5RAP3, DNAJC10, GPR75-ASB3, RNASEH2A, ARAP2, FAF1, ZC4H2, MRFAP1, GPT2, CANX, SLFN11,
SDF2L1, LRRFIP2, AKIRIN2, ARFGEF1, MTRF1L, GLRX, TRIM4

Down-regulated or lower (1043):
AARS2, ABAT, ABHD14B, ABHD4, ABR, ACADS, ACD, ACLY, ACO1, ACOD1, ACOT2, ACTN1, ACTR5, ACVR1B, ADAM11, ADAM12, ADAR, ADARB1, ADD3, ADH5, ADI1, ADIPOR2, ADSS2, AFF2, AGPAT5,
AGRN, AHCY, AHNAK2, AHSA1, AIF1L, AKR1B1, ALDH1A2, ALDH1B1, ALDH3A2, ALDH4A1, ALDH5A1, ALDH6A1, ALDH7A1, ALDH9A1, ALG1, ALKBH5, AMOT, ANAPC15, ANAPC5, ANAPC7, ANKFY1, ANKRD52, ANP32A, AP1B1, AP3M2,
APEX1, APLP2, APOBEC3C, APP, AREL1, ARF3, ARFRP1, ARHGEF18, ARL6IP1, ARMCX2, ARPC3, ARTN, ASAH1, ASF1B, ASIC1, ASTN1, ATF5, ATP1A4, ATP5F1B, ATP5F1E, ATP5IF1, ATP5MC1, ATP5MC2, ATP5MC3, ATP5ME,
ATP5MF, ATP5MJ, ATP5PD, ATP6V1B2, ATP6V1E1, ATPAF1, ATXN10, ATXN7L3B, B9D1, BACC1, BACE2, BAHCC1, BBS2, BCAM, BEX3, BID, BLCAP, BLOC1S1, BLTP2, BRD9, BRK1, BTN3A2, BZW2, C12orf43, C1orf216,
C1QBP, C1R, C2orf76, C6orf89, C9orf78, CA12, CA2, CADM1, CALM1, CALM3, CAMK1D, CAMKK2, CAND1, CARS2, CBX2, CBX5, CCAR2, CCDC134, CCDC25, CCDC3, CCDC85C, CD46, CD59, CD63, CD99,
CDCA7, CDH11, CDH15, CDK16, CDK2, CDK2AP1, CELSR2, CENPM, CENPV, CERCAM, CGN, CHCHD7, CHD3, CHEK2, CHMP2A, CHMP7, CHURC1, CIAO1, CINP, CIPC, CKMT1A, CKMT1B, CLMN, CLSPN, CLUH,
CMTR1, CNNM3, CNOT7, CNPY2, CNTN1, CNTN4, CNTNAP2, CNTROB, COCH, COG2, COL14A1, COL21A1, COL2A1, COL4A1, COL4A2, COL4A5, COL5A1, COL6A1, COLGALT1, COMMD4, COMMD9, COPG2, COPS7A, COQ6, COQ8A,
CORIN, CORO1C, COX15, COX16, COX5A, COX6B1, COX7C, COXFA4, CPNE7, CPT2, CROT, CS, CSDE1, CSTF3, CTDNEP1, CTNNB1, CTPS1, CTSA, CTSB, CYBA, DAAM1, DAAM2, DAG1, DARS2, DAZAP2,
DBI, DCAF11, DCAF7, DCAF8, DCPS, DDB1, DDR2, DDTL, DDX23, DDX24, DDX47, DGCR2, DHCR24, DHFR, DHRS4L2, DHX33, DHX9, DICER1, DIXDC1, DLAT, DLC1, DLST, DMAP1, DNAJB1, DNAJC5,
DNAJC8, DNASE1L1, DOCK1, DOCK4, DOCK5, DPP3, DPY19L1, DPYSL2, DPYSL3, DRG2, DUSP19, DYNLL1, EARS2, EBF2, EBPL, ECE1, ECHS1, ECI2, EEF2K, EFCAB11, EFHD1, EFNB1, EFNB3, EFR3B, EFTUD2,
EHMT2, EI24, EIF2B1, EIF2S3, EIF3L, EIF4A1, EIF4A3, EIF4E2, EIF4EBP2, EIF4G1, EIF5AL1, ELAC2, ELP5, EME2, EML1, ENDOD1, ENGASE, ENPEP, ENPP2, ENSA, ENTPD4, ENTPD5, EPAS1, EPHA4, EPHA7,
EPHX1, ERG28, ERGIC1, ERH, ERLIN2, ERMAP, ESYT1, EVL, EXTL3, FAABTP, FABP5, FADS2, FAM120B, FAM120C, FAM20B, FAM234B, FANCD2, FANCI, FAR2, FASN, FASTKD5, FBLN1, FBN3, FBXL18, FDFT1,
FDPS, FECH, FGF13, FGFBP1, FGFR2, FGFR3, FIZ1, FKBP10, FKBP9, FLII, FLNB, FLRT2, FN1, FOLH1, FOXRED2, FREM2, FSTL1, FTSJ3, FUCA1, FUS, FXN, FXYD6-FXYD2, FZD4, GAA, GABARAP,
GABRB3, GALC, GALNT10, GALNT11, GALNT14, GALNT18, GALNT2, GALP, GAPDH, GATC, GATD1, GCHFR, GCN1, GDE1, GDF11, GEMIN4, GEMIN5, GGA2, GGCX, GID8, GINS4, GLB1, GLB1L2, GLCE, GLDC,
GLE1, GLG1, GLMP, GLOD4, GLRX5, GLYR1, GM2A, GNAI2, GNAS, GNG4, GNL3L, GNPDA1, GNPTAB, GNS, GPAM, GPC3, GPX3, GRAMD4, GRN, GSTK1, GSTP1, GSTZ1, GTF2H5, GTF3C1, GTSE1,
GUCD1, GYS1, H2AZ2, HADH, HDAC1, HDGF, HEATR5A, HIBADH, HIF1AN, HMGA2, HMGCR, HMGN2, HMGN3, HNRNPC, HOMEZ, HOXA10, HOXA13, HOXA5, HOXA6, HOXA9, HOXB13, HOXB6, HOXC4, HOXC9, HOXD9,
HPS1, HPS4, HS2ST1, HSBP1, HSP90AA1, HSP90AB1, HSPA2, HSPA8, HSPD1, HSPE1, HTATSF1, IARS2, IBA57, ICMT, IDH1, IDH2, IDI1, IFITM2, IFITM3, IGFBP2, IGFBP5, IGFBPL1, IGFLR1, IL17RA, IL17RD,
ILF3, INSIG1, INTS1, INTS10, IPO4, IPO9, IRS4, ITGA2, ITGA8, ITPR1, IVD, JAKMIP1, JKAMP, JPT2, JRK, KAT14, KBTBD6, KCND2, KCNK2, KCTD17, KIF13B, KIF1C, KIF26B, KIF5A, KIT,
KLHL12, KLHL17, KNOP1, KREMEN1, L3MBTL2, LAMA4, LAMB1, LAMC1, LAMTOR1, LAMTOR5, LAPTM4B, LARGE1, LARS2, LDHB, LDLR, LDOC1, LGALS3, LGALS3BP, LGMN, LGR5, LIMCH1, LIMK1, LIX1L, LLGL1, LLPH,
LMBR1, LOXL2, LPCAT3, LRIG1, LRRC3, LTA4H, LTB4R, LTBP1, M6PR, MAF, MAGED1, MAOA, MAP2K6, MAP3K6, MAPK1, MAPK4, MARCKSL1, MARVELD1, MAT2A, MCAT, MCM3, MCM4, MCM6, MCRS1, MCTP1,
MDH2, MED11, MED14, MED24, MED28, MED31, MED9, MEST, METAP1, MGMT, MGST1, MICU1, MIMS2, MINK1, MIURF, MMAB, MOV10, MPDU1, MPP2, MPRIP, MRM3, MRPL16, MRPL20, MRPL30, MRPL41,
MRPS27, MSMO1, MSN, MTARC1, MTCH2, MTHFD1, MTURN, MTUS1, MVK, MXRA7, MYBBP1A, MYCBP, MYD88, MYH10, MYL6, MYL6B, MYO10, MYOM2, NAAA, NABP2, NALCN, NBEAL2, NCAPD2, NCBP3, NCDN,
NCOA3, NCSTN, NDRG2, NDUFA10, NDUFA12, NDUFA2, NDUFA3, NDUFA7, NDUFB1, NDUFS2, NDUFS5, NECAP1, NEDD8, NEFL, NEFM, NEIL2, NEK9, NELL2, NEURL4, NFS1, NFYA, NID1, NID2, NIPAL3, NIPSNAP1,
NKD1, NLGN2, NLN, NLRP2B, NME1, NME4, NNT, NOL6, NOMO1, NOP56, NOPCHAP1, NPTXR, NQO2, NRXN3, NT5DC2, NTN1, NUCKS1, NUDT16, NUDT3, NUP188, NUP205, NUP210, NXN, NXPH4, NYNRIN,
OBSCN, OGDH, OPA3, OPRK1, OSBPL7, OTUB2, OXA1L, OXCT1, P3H3, PA2G4, PABIR2, PABPC4, PADI2, PAFAH1B1, PAG1, PALD1, PALS1, PAPSS2, PAQR5, PARP1, PBX1, PBXIP1, PCBD1, PCCB, PCNX4,
PCSK6, PCYOX1, PCYOX1L, PCYT2, PDCD6, PDHA1, PDHB, PDLIM2, PEBP1, PEF1, PEG10, PELP1, PEMT, PEX19, PEX26, PFAS, PFDN5, PFKFB2, PFKM, PFN1, PGAM4, PGAP1, PGAP3, PHKA2, PI4KA,
PIGT, PIGW, PIK3R3, PIN4, PIP4K2B, PIP4K2C, PITHD1, PITPNA, PITRM1, PKIA, PKM, PLBD2, PLCG2, PLCXD1, PLD6, PLEKHB2, PLS3, PLXNC1, PODXL, PODXL2, POFUT1, POLE, POLE2, POLR1A, POLR1G,
POLR2A, POLR3B, POLR3D, POLR3H, POMK, POP5, POTEF, POU3F2, POU3F3, PPIA, PPIF, PPIL2, PPM1F, PPP1R14C, PPP1R3B, PPP5C, PPP6R2, PPT1, PRAME, PRDX1, PRDX3, PRDX5, PRKAG1, PRKCA, PRMT2,
PRMT7, PROS1, PRPF38A, PRPF8, PRPSAP2, PRR14L, PRSS12, PRXL2A, PSD3, PSEN1, PSMA7, PSMB2, PSMB3, PSMB5, PSMB6, PSMC1, PSMD2, PSMD5, PSME1, PSPC1, PTCHD1, PTK7, PTMA, PTPRF, PTPRG,
PTPRU, PTPRZ1, PXMP2, PYDC1, PYGL, QARS1, QDPR, QPRT, R3HCC1, RAB15, RAB31, RAB3B, RAB5B, RABL2B, RABL6, RAMP2, RAN, RANBP1, RASA3, RBBP7, RBBP9, RBFOX2, RBM14-RBM4, RBM19, RBM23,
RBM8A, RBMS2, RCAN3, RDH11, REEP6, RETREG3, RIN3, RND2, RNF41, ROBO1, ROBO2, RPL26, RPL6, RPL7A, RPP25, RPS26, RPS4X, RPS6KL1, RSAD1, RTCB, RTL10, RTN1, RTN4R, RUVBL1, RYR2,
S100A10, SALL2, SAMD11, SART3, SCARB1, SCD, SCIN, SCO1, SCPEP1, SDC2, SDHA, SDHC, SELENBP1, SELENON, SELENOW, SEM1, SENP3, SEPTIN11, SEPTIN6, SEPTIN8, SEPTIN9, SF3A1, SF3A3, SF3B3, SFPQ,
SFRP1, SFT2D2, SGCD, SGPL1, SGSM1, SH2D2A, SH3PXD2B, SHMT1, SHPK, SIAE, SIN3A, SKIC8, SKIDA1, SLC12A9, SLC16A14, SLC16A9, SLC20A1, SLC20A2, SLC25A1, SLC25A10, SLC25A11, SLC25A15, SLC25A23, SLC25A3, SLC26A2,
SLC2A10, SLC33A2, SLC35B4, SLC35D2, SLC37A4, SLC38A4, SLC39A9, SLC47A1, SLC4A11, SLC5A3, SLC5A6, SLC61A1, SLC6A15, SLC6A6, SLC6A8, SLC7A2, SLC8B1, SLIRP, SLIT2, SMARCD1, SMC1A, SMCR8, SMOC1, SMYD4, SNRNP200,
SNRNP25, SNRPC, SNRPD3, SNRPE, SNRPF, SOAT1, SOAT2, SOD1, SOD2, SORBS3, SORD, SORL1, SOX11, SOX9, SP8, SPAG7, SPARC, SPG21, SPON1, SPRING1, SPTLC2, SQLE, SRD5A1, SRD5A3, SREBF2,
SRP14, SRRD, SRSF2, SRSF5, SRSF6, SSBP1, ST3GAL1, ST6GALNAC3, STAT2, STMN3, SUCLG2, SUFU, SULF2, SULT1A1, SUMF2, SUMO2, SUPT16H, SYCP2, SYNJ2BP, TAB1, TARBP1, TARS2, TARS3, TAX1BP3, TBC1D13,
TBCD, TCTN2, TCTN3, TECPR2, TEDC1, TEDC2, TEF, TELO2, TENM3, TENM4, TERT, TFDP1, TFIP11, TGFBR3, TGOLN2, THNSL1, THRAP3, THSD4, TIGAR, TIMELESS, TIMM50, TIMP2, TKFC, TLE3, TM2D2,
TM7SF2, TM7SF3, TMCO6, TMED8, TMEM106C, TMEM164, TMEM179, TMEM237, TMEM97, TMSB4X, TMT1A, TMTC1, TNFRSF19, TOMM22, TOMM6, TOP3A, TPI1, TPM3, TPRG1L, TRAPPC1, TRAPPC2L, TRHDE, TRIM25, TRIM28, TRIM58,
TRIM62, TRIP13, TRMU, TRPV1, TRUB2, TSC22D3, TSFM, TSPAN3, TSPAN33, TSPAN7, TSPO, TSR1, TTC19, TTF2, TTYH2, TUBA1B, TUBB, TUBG1, TUBGCP6, TUFM, TUSC3, TXN2, TXNDC16, TXNDC17, UBA1,
UBAP2L, UBE2G1, UBE2I, UBE2L3, UBE2N, UBE3B, UBL7, UBR7, UCP2, UFC1, UHRF1, UNC45A, UNC5C, UNC5D, UNG, UQCR10, UQCR11, UQCRC2, URM1, UROD, USB1, USP18, UTP20, UXT, VAC14,
VAMP1, VAMP3, VASH1, VCAN, VDAC1, VDAC3, VMA12, VPS29, VPS33A, VPS41, VPS53, VPS72, VTI1B, WDR3, WDR81, WDR82, WDR91, WLS, XPO7, XRCC5, XRCC6, XXYLT1, XYLT1, YBX1, YWHAB,
YWHAE, YWHAH, ZC3H7B, ZDHHC12, ZFYVE21, ZFYVE26, ZHX3, ZMAT2, ZNF286A, ZNF287, ZNF354C, ZNF395, ZNF503, ZNF512, ZNF551, ZNF589, ZNF772, ZZEF1
